Organism: Homo sapiens
Source: Enrichr library LINCS L1000 Chem Pert
Set type: genes differentially expressed after treatment with a drug or compound
Resource: https://clue.io/

Up-regulated or higher (114):
LAMP2, UBE2C, EPS8, CYP1A2, ILK, ITGB1BP2, ITPK1, FERMT2, OGFOD1, BAZ2A, TAF4, VWA7, RNF34, APEH, UBE3B, AP2S1, ITGA2B, LHX1, IL17RC, CA12, APOE, BTN2A2, NUDT21, FAM234B, CBLL1,
FPGS, EIF4B, MNAT1, ARHGEF10, SYNGR3, MELK, MVP, DSG2, UBQLN2, OTOF, LSM14A, TMEM97, STUM, ST3GAL6, HNF4G, PRCP, NPBWR2, MPIG6B, ITGB3, DNTTIP2, ZNF586, EPS8L1, NPY, NRF1, LOC100499177,
CFH, ANKRD10, KIF5C, PNMA2, NREP, NR0B1, PATJ, RBM15B, IL16, NR0B2, ADCYAP1, PTK2B, GNRHR, DPF2, ATP9B, COPZ2, LLPH, BSPRY, KCNQ2, LMX1B, CCKBR, GOLGA2, MACF1, PAGR1, JMJD7,
ATP6V0E1, DICER1, NR2F6, ADH5, EDA, HSP90B1, CSNK1A1, PKP3, CLOCK, ESR1, AKAP13, CAPRIN1, AURKA, CEP104, RFC2, DUSP14, AAK1, APOBEC3A, BMP3, ADRA1A, DBP, LETM1, PMPCA, FOXC2, MBNL1,
PMP22, CANT1, FBLN1, GUF1, CCL25, KCNMA1, HSPH1, CENPN, FBXO24, C11orf71, INVS, PHGDH, CTF1, WASHC3

Down-regulated or lower (46):
- ADAM18 (ADAM metallopeptidase domain 18)
- ADO (2-aminoethanethiol dioxygenase)
- ALDH3B1 (aldehyde dehydrogenase 3 family member B1)
- ANKRD26 (ankyrin repeat domain 26)
- AP1M2 (adaptor related protein complex 1 subunit mu 2)
- APOC4 (apolipoprotein C4)
- ARID3B (AT-rich interaction domain 3B)
- ASCL1 (achaete-scute family bHLH transcription factor 1)
- ASGR2 (asialoglycoprotein receptor 2)
- ATP2A3 (ATPase sarcoplasmic/endoplasmic reticulum Ca2+ transporting 3)
- ATP6V0A2 (ATPase H+ transporting V0 subunit a2)
- ATXN2 (ataxin 2)
- BANK1 (B cell scaffold protein with ankyrin repeats 1)
- BMP2K (BMP2 inducible kinase)
- BUB1 (BUB1 mitotic checkpoint serine/threonine kinase)
- BUB1B (BUB1 mitotic checkpoint serine/threonine kinase B)
- CCNH (cyclin H)
- CD27 (CD27 molecule)
- CDH6 (cadherin 6)
- CENPM (centromere protein M)
- CHKA (choline kinase alpha)
- COPB2 (coat protein complex I subunit beta 2)
- CRYZ (crystallin zeta)
- CSPG4 (chondroitin sulfate proteoglycan 4)
- CTDP1 (CTD phosphatase 1)
- DCK (deoxycytidine kinase)
- DNAJC9 (DnaJ heat shock protein family (Hsp40) member C9)
- EBLN2 (endogenous Bornavirus like nucleoprotein 2)
- EDRF1 (erythroid differentiation regulatory factor 1)
- EGFR (epidermal growth factor receptor)
- ELK1 (ETS transcription factor ELK1)
- EVA1B (eva-1 homolog B)
- FAM120A (family with sequence similarity 120 member A)
- FAM53B (family with sequence similarity 53 member B)
- FXYD6 (FXYD domain containing ion transport regulator 6)
- JMJD6 (jumonji domain containing 6, arginine demethylase and lysine hydroxylase)
- KCNK7 (potassium two pore domain channel subfamily K member 7)
- OGT (O-linked N-acetylglucosamine (GlcNAc) transferase)
- PCM1 (pericentriolar material 1)
- PPP1R15A (protein phosphatase 1 regulatory subunit 15A)
- PSMD9 (proteasome 26S subunit, non-ATPase 9)
- RNH1 (ribonuclease/angiogenin inhibitor 1)
- STAT5B (signal transducer and activator of transcription 5B)
- TERT (telomerase reverse transcriptase)
- TNFRSF4 (TNF receptor superfamily member 4)
- ZNF862 (zinc finger protein 862)

Gene set: CPC013 HA1E 6H-nrb 04155-10.0
